discoid lupus erythematosus UMLS CUI-C0024138 human GSE52471 sample 689
Homo sapiens, Enrichr library Disease Perturbations from GEO

Study: GSE52471
Set type: genes differentially expressed in disease samples or models against controls
Resource: http://www.ncbi.nlm.nih.gov/geo/

Up-regulated or higher (360):
ABCG2 ADAM19 ADAMDEC1 ADAP2 ADORA3 AIM2 AKR1B10 ALOX5AP AMD1 ANGPT2 AOAH APOBEC3A APOL1 APOL2 APOL6 AREG ATP12A BCL2A1 BIN2 BIRC3 BLM BMAL2 BST2 C1QA C1QB
C2 C21orf91 C3AR1 C5AR1 CARHSP1 CCL2 CCL20 CCL3 CCL4 CCL5 CCL8 CCNB1 CCNE1 CCR1 CCR5 CCR7 CCRL2 CD163 CD180 CD2 CD27 CD28 CD38 CD3D CD3E
CD3G CD48 CD52 CD53 CD69 CD79B CD86 CD8A CDC25B CDH3 CDK5R1 CDKN3 CENPE CEP55 CFB CH25H CHI3L2 CHN1 CHRNA9 CKS2 CLEC7A CNTNAP2 COMP CORO1A CRTAM
CSAG3 CST7 CTPS1 CTSW CXCL1 CXCL10 CXCL11 CXCL13 CXCL2 CXCL8 CXCL9 CXCR2 CXCR4 CYBA CYBB CYTIP DDA1 DDX60 DEFB4A DLGAP5 DOCK2 DSC2 DSG3 EGFL6 ERAP2
ETNK1 ETV7 EVI2A FBN2 FCGR1BP FCGR1CP FCGR3B FCMR FGFBP1 FMO2 FOSL1 FOXE1 FOXF1 FPR1 FYB1 GALNT6 GBP1 GCH1 GNLY GPR171 GPR18 GPR183 GPR65 GPX2 GSDME
GZMA GZMB GZMH GZMK HAL HERC5 HERC6 HESX1 HLA-DOB HPSE HS3ST3A1 HYAL4 ICOS IDO1 IFI16 IFI27 IFI30 IFI35 IFI44 IFI44L IFI6 IFIH1 IFIT1 IFIT3 IFIT5
IFITM1 IGFBP2 IGHG2 IGK IGKV1-5 IGKV1OR2-108 IGKV3D-15 IGKV4-1 IGLV1-44 IGSF6 IL18RAP IL24 IL2RG IL32 IL36G IL36RN IL7R INA IRF1 IRF7 IRF8 IRF9 ISG15 ISG20 ITGAL
ITGAX ITK JCHAIN KCNJ15 KIF21B KLK10 KLK6 KLRB1 KLRC1 KLRK1 KMO KRT16 KRT6A KRT6B KRT6C KRT75 KYNU LAG3 LAMP3 LAMP5 LAPTM5 LCK LCN2 LCP1 LCP2
LGALS2 LGALS3BP LGALS9 LILRA4 LILRB2 LILRB4 LIPG LOC652493 LRP8 LTB LTF LY86 LY96 LYN MAP2 MCL1 MELK MLIP MME MMP1 MMP3 MMP9 MPZL2 MS4A1 MS4A4A
MTTP MX1 MX2 NCKAP1L NDC80 NEB NKG7 NME8 NMI NOD2 OAS1 OAS2 OAS3 OASL P2RX5 P2RY6 PARP12 PCK1 PI3 PIK3CD PIM2 PLA1A PLA2G2A PLAC8 PLEK
PLSCR1 PNP POM121L9P POU2AF1 PPIF PRF1 PRKCQ PSMB10 PSMB9 PTPN22 PTPRC PTPRCAP PTX3 RAB31 RGS1 RGS20 RHCG RIGI RIT1 RRM2 RSAD2 RTP4 RUBCNL S100A12 S100A7
S100A8 S100A9 SAA2 SAMD9 SAMHD1 SAMSN1 SASH3 SCO2 SEL1L3 SELL SELP SERPINA1 SERPINB13 SERPINB3 SERPINB4 SFT2D2 SHFL SLA SLAMF1 SLAMF7 SLC12A3 SLC16A1 SLC16A6 SLC5A1 SLC6A14
SLC7A11 SLC7A5 SLFN12 SNX10 SP110 SP140 SPECC1L SPP1 SPRR1A SPRR1B SPRR2B SPRR2C SPRR3 SPTLC2 SRGN STAP1 STAT1 STAT2 STAT4 STEAP1B STEAP4 TARP TCN1 TDO2 TFEC
TGM1 TGM2 THEMIS2 TIGAR TLR7 TMPRSS11D TMPRSS4 TNFAIP6 TNFRSF12A TNFRSF17 TNFRSF21 TPBG TPX2 TRANK1 TRAT1 TRBC1 TRDV3 TRGC2 TRIM14 TRIM22 TTC39A TYMP UBD UBE2L6 UGGT1
UPP1 USP18 WARS1 WNT5A XAF1 XCL1 XCL2 YOD1 ZBED2 ZBP1

Down-regulated or lower (240):
C1orf115, FAM234B, NT5DC2, CD207, TNMD, DIRAS3, TYR, FADS1, ANKH, SYT17, CYP4F12, LOC100510224, CLDN8, MCOLN3, PLP1, C7, HDC, RNF128, CHL1, MYCL, CPZ, CTNNBIP1, MYOC, C14orf132, PLAAT1,
CCN5, WNT4, LDOC1, AGAP1, CRAT, SLC27A2, ABCA11P, BCAR3, RERGL, NANOG, ANO1, CTSG, PAIP2B, DCT, EMX2, ABCA6, CNN1, POMZP3, MATCAP2, PDGFRL, CREB5, ZNF273, PHYHIP, STON1, KRT15,
ZFYVE21, ZBTB16, MMP27, CYP4B1, YBX2, TF, MACROD1, CDHR1, COCH, DKK2, CA6, CMAHP, SLC47A1, GSTA3, PRODH, MFAP5, ACSBG1, ROPN1B, ARHGEF10, FXYD6, HYMAI, HMGCS2, FA2H, ADGRL3, H6PD,
PAMR1, C1orf21, FABP7, LRP4, ARHGEF26, HOXC6, ADCY2, STAR, PALM, CMA1, SERPINA5, PPOX, COPG2IT1, PIP, POU2F3, LRRC17, GIPC2, YIPF3, ZBTB22, RAI2, HOXC10, COBL, LOC157562, TRAPPC6A, HSD11B1,
DMTN, CD1A, C14orf93, XIST, WEE1, PDGFD, ACOT2, ZNF204P, CYP39A1, EPHB6, BEAN1, AGBL5, FBXO17, FBP1, TLE2, KCNK7, CYBRD1, PCP4, PCSK2, BTC, TSPAN8, HSD11B2, KRT31, KIT, OMD,
LIN7B, GLDC, TCEA2, CHP2, MSMB, ACSM3, HLA-DQB2, EPCAM, SCGB2A1, NAP1L2, HPGDS, TNNI2, CNGA1, LAMB4, KRT19, C2orf68, RPL23AP32, HOXA10, ACP6, CYP3A5, KRT38, MFAP4, CYP4F8, HAO2, BPY2,
LOC100507397, FCGBP, PLCB4, ALOX15B, MIPEP, BAMBI, NR3C2, PECR, OBSL1, LRP5, RNF43, SDC2, HOXA5, ACOX2, MST1, FOS, SLC43A1, SEMA3E, RETREG1, PELI2, GATM, AGTR1, GATA3, NLRP2, C1QTNF3,
COL21A1, RNASE4, DLG2, TENM1, TMEM255A, STUM, BMP2, SLC18A2, TESK2, ADAM22, SF3A2, ACTG2, LAMC3, MATN4, FAR2, FADS2, PDZK1, IL20RA, ACSF2, PIK3C2G, XAB2, GDPD2, ZNF395, SMAD5-AS1, ASPA,
ELANE, CCL27, PON3, SLC27A6, PEG3, WIF1, GAL, AQP9, OGN, FCER1A, HIRIP3, CDC42BPB, CFH, AAMDC, EFHC2, MMP28, MEGF6, LGR5, HLF, TENM4, TCF7L1, RYR1, ZDHHC11, TFAP2B, FHOD3,
DDAH1, ZNF177, CD1C, MLANA, SCGB1D2, HOXA9, NAP1L3, BCHE, MYEF2, GSTT1, ENTREP1, P2RX1, NR1D1, OCA2, PLLP
